LJP006 HA1E 24H-NVP-TAE684-10
Homo sapiens, Enrichr library LINCS L1000 Chem Pert

Set type: genes differentially expressed after treatment with a drug or compound
Resource: https://clue.io/

Up-regulated or higher (150):
A2M ABCA8 ACAT2 ADAMDEC1 ADD3 ADH1B ADH1C ADIRF APOE AREG ARHGAP32 ASPN AZGP1 BCL11A BLNK C3AR1 CA2 CADM1 CAMK2N1 CASP1 CD14 CD163 CD302 CD40 CD74
CD83 CDC50B CEP70 CES2 CHI3L1 CHODL CHST1 CILP CLCA1 CLEC2B CLEC7A COL1A2 CP CPE CRYBG1 CSTA CTSS CX3CL1 CXADR CXCL2 CXCR4 DCN DENND1B DKK3 DST
DUSP4 DUSP6 EGR1 EMP1 ENC1 ERBB4 EXPH5 FCGBP FEZ1 FPR1 FRY FXYD6 GAGE3 GFOD1 GLUL GPR37 GSDMB H1-2 H2BC21 HMGA1 HSD11B1 IGHMBP2 IL13RA2 IL17RB IL1R2
IL7 IRF6 JADE2 JUP KCNJ2 KCNK1 KLK10 KRT15 KRT5 LAMA4 LCN2 LPAR6 LYZ MMP9 MS4A12 MUC2 MXRA5 NR4A2 NT5E OSBPL10 P2RX5 PDE4B PDZD2 PEG3 PELI1
PPFIBP2 PRKAR2B PTGER4 PTPRN2 RAP1GAP2 RBP4 RGCC RGS16 RGS5 RNASE6 ROBO1 S100A8 SAT1 SERPINA1 SERPINA3 SERPINF1 SFRP4 SIDT1 SLC35G2 SLC5A3 SOD2 SOHLH2 SORL1 SOSTDC1 SOX2
SPARCL1 SPDEF SPINK4 SPON2 SPRED2 SPRY1 STK10 SULF1 SWAP70 TF TFAP2A TLR4 TMEM158 TMT1A TNFSF10 TOX TRD TRDV3 TRIM22 TRPS1 UVRAG VNN1 VSNL1 VWA5A ZEB1

Down-regulated or lower (60):
ACTN1 ADAM12 ALCAM ALDOA ANXA5 ARMCX6 ARPP19 ATP1B1 BIN1 BNIP3 CD59 CDH2 COL5A1 CRISPLD2 CSRP1 CXCL12 CYB5A CYP1B1 DPYSL2 EDF1 EID1 EMP3 ENO1 FABP5 FLNA
GDF15 GLIPR1 GLS HMG20B HMGB1 IGFBP4 JPT2 KRT10 LUC7L3 NEK7 NME1 NR2F2 P4HB PEBP1 PFKP PLOD2 PRDX1 PYCR1 RCAN1 RHOA SEPTIN11 SEPTIN2 SERPINE1 TGFBI TGM2
TNC TNS1 TPM1 TRAPPC3 TUBB TUBB3 TUBB4B UCHL1 UGCG VDAC1
